Silenced gene: ECPAS
Species: Homo sapiens
Database: CM4AI KOLF21J CRISPRi Gene Perturbation Atlas, Harmonizome

Up-regulated genes (233):
DKK2, LGALS4, FAM186A, NUDT7, KCNN3, FAM24B, OSR2, CIMAP1D, ZPLD1, OLAH, HMCN2, NOBOX, IL9R, STK11, ARGFX, ASCL5, SMARCA4, DEFB135, LMOD3, ZIC5, IFNK, PAK3, BRD3, IGIP, CACNG3,
ARHGEF16, UTS2R, PRF1, TAS1R1, GPR19, CARD18, CD96, C9orf152, RGS6, NR5A1, SLC22A17, LRCOL1, FAM90A24, LEUTX, DCAF4L1, LRIT3, LRRC73, PXT1, PLPP4, PRPF18, KCNJ12, FFAR1, KRT15, PCDHA7, SNTN,
SCNN1B, DPF2, NPFFR1, HAND1, FABP9, LRFN3, MYPN, JADE3, PRRT1B, IL17F, DCAF12L1, BIN2, SYT1, HGD, SPINK14, LOX, TRIM74, NOX3, SERPINB10, PLXNA1, DOCK1, MS4A15, CST1, BDKRB2, CTSS,
ELF2, HELQ, MBOAT4, MTMR12, PCDHGB4, ALDOB, GPCPD1, NOTCH4, OXR1, MRPL53, TGFBR3, HDAC4, PACC1, HIF1A, SLC5A7, CRHBP, DMP1, PRPS1, TMEM209, CIMIP7, TF, CDH20, CSNK2A3, LHX2, LASP1NB,
CLCNKA, SLC36A3, RTL9, CT55, NOXO1, ITGB2, CCL25, B4GALNT2, SLX1A, TMEM176B, IL22RA1, STMN4, DOCK6, HES7, PAX6, SH2D6, EFNA5, CATSPERD, PRPSAP2, CLEC4D, ETV7, GPR6, UIMC1, CXCR5, HKDC1,
POTEI, SERPINI2, MPIG6B, LRG1, EVPL, CHST5, STPG4, OR6B1, HCRTR2, DUS1L, GPR151, EPHX4, ASAP2, ISM2, TRAF2, DSG3, TSPAN17, MS4A12, PCDH12, NRROS, RS1, TNFRSF17, MYOM2, AGXT2, LRRC71,
LRRC74A, ESRRG, FGD2, SLC18B1, GOLGA6C, MT3, SPEF1, CNGB1, PAPOLB, CDH10, PITX1, RFPL2, COL26A1, OPRK1, PCDHA2, MYL10, SLC24A4, ZNF367, CDKN2A, PTGER1, GPR62, CD34, WDR87, VWA3B, OR2A42,
POC1A, CYLC1, RASA2, PROX2, ATOH1, UGT1A1, C16orf54, UNC13A, TFAP2B, CCDC42, TNFRSF19, PCDHB6, CTSA, CNTNAP5, NR6A1, ZBTB49, KCNAB3, HPR, MFSD6, TMCC1, CD8A, TBX10, MGAT4A, TMEM121, DROSHA,
TMEM132E, SNX33, GCSAM, CFHR5, TLL2, GMCL2, HELZ, SNAI2, MIEF1, DEF6, TMEM151A, STOML1, VPS37C, POU1F1, DCST1, SH2D1B, UNC13C, CGB7, PHPT1, CCR7, IL17RA, INPP5E, SLC10A6, COLEC10, NCOA2,
DHRS9, ANKRD2, APOBEC3H, FAM181B, SELE, XPR1, GPR137B, MYO1G
